# A549 ABT-737 10NM 24H

Organism: Homo sapiens
Source: Enrichr library Sciplex Drug Perturbation Signatures 2025
Set type: genes differentially expressed after treatment with a drug or compound
Resource: https://jaspar.elixir.no/

Up-regulated or higher (500):
AARS1, AATF, ABCC1, ABHD3, ABI1, ABL2, ABTB2, ACACA, ACLY, ACOD1, ACSL3, ACTG1, ACTN4, ACVR2B, ADGRG6, AHNAK2, AKAP12, AKR1B10, AKR1C1, AKR1C2, AKR1C3, ALDH1A1, ALDH3A1, ALG13, ALG8,
AMBRA1, ANKRD11, ANKRD17, ANKRD26, ANO6, ANP32B, ANXA1, ANXA2, ANXA8L1, AP1S3, AP2A2, AP2B1, AP2S1, APEX1, APRT, ARF1, ARHGAP35, ARHGEF12, ARL3, ARPC3, ARPC4-TTLL3, ASPM, ATAD5, ATL3, ATP1B1,
ATP5F1A, ATP5F1B, ATP5MC1, ATP6V1A, B4GALT5, BAZ2B, BBX, BCL2L13, BCORL1, BPTF, BRIP1, BUB1, BZW2, C2CD3, CADM1, CALM2, CALR, CAMK2G, CAP1, CAPZA1, CASC3, CAV1, CCAR1, CCDC14, CCDC186,
CCNI, CCNY, CCT3, CD59, CD81, CDC42EP4, CDC50A, CDCA2, CDK6, CDK7, CELF1, CELSR1, CENPB, CENPE, CENPF, CENPP, CEP128, CEP350, CEP89, CHCHD10, CHCHD3, CHD1L, CHD6, CHLSN, CKS2,
CLIP1, CLPTM1, CMIP, CNBP, CNOT1, COL5A2, COX5B, COX8A, CPSF1, CPSF3, CSNK1G2, CTCF, CUEDC1, CYFIP1, DAZAP2, DCP1A, DDX17, DDX39B, DDX56, DDX6, DENND5B, DHX33, DHX37, DIAPH3, DIS3L,
DLGAP3, DMXL2, DNAJB6, DNAJC5, DPY19L1, DST, DYNC1LI2, ECPAS, ECT2, EDEM2, EEF1D, EGFR, EGLN1, EHD2, EIF3F, EIF3H, EIF3I, EIF5, EIF5AL1, EIF6, ELOVL5, ENO1, EP300, EP400, EPC1,
EPRS1, ERC1, EZH2, EZR, FAM13B, FAM220A, FANCC, FAT1, FBN2, FBXO17, FDPS, FGD4, FIGN, FKBP14, FKBP4, FLNA, FNBP1L, FOCAD, FOSL2, FOXN2, FRMD5, FTH1, FTL, GABRB3, GALNT2,
GAPDH, GCLM, GDI2, GGPS1, GLI2, GLIS3, GLYAT, GPBP1, GPS1, GPS2, GRK5, GTF3C1, GTF3C4, GULP1, H3-3B, HDGF, HECW1, HELZ, HIF1A, HNRNPC, HNRNPR, HOMER2, HSD17B12, HSP90AA1, HSP90B1,
HSPA5, HSPB1, HSPBP1, HSPH1, INPP4B, INVS, IPO7, IPO9, IQGAP2, ISG20L2, ITCH, ITGA3, ITSN2, IWS1, JAZF1, KANK1, KDM2A, KDM6A, KIAA0319L, KIAA0753, KIF11, KIF20B, KIF3C, KIF4A, KNL1,
KPNA4, KPNB1, KRT18, KRT7, KRT8, KRT81, KTN1, LAMP1, LANCL1, LCMT1, LDHA, LDHB, LGR4, LMAN2L, LMNB2, LOC112694756, LRRFIP2, LTAP1, MACROH2A1, MAP1B, MAP3K11, MAP4, MARCHF6, MBOAT7, MBTPS1,
MCM8, MDH2, MDM2, MEIS2, MGST3, MKI67, MKLN1, MLXIP, MON2, MORC4, MPDU1, MPHOSPH10, MPP3, MRPL19, MRPL41, MRPS27, MRPS35, MTA3, MTDH, MUSK, MYCBP2, MYO5C, MYO9A, MYOF, NAMPT,
NAP1L1, NAP1L4, NAT10, NCAPD2, NDUFAF5, NDUFB10, NEO1, NFIB, NIBAN2, NIN, NIPBL, NLK, NOP53, NOP56, NPC1, NPR2, NPTN, NQO1, NR3C1, NRCAM, NRIP1, NSD1, NT5DC1, NUP153, OAZ1,
OGA, ORMDL2, OTUD7B, PA2G4, PAFAH1B3, PAQR5, PARD3B, PARP4, PBX1, PBX3, PCSK6, PCYOX1, PDE7B, PDLIM5, PDS5A, PEG10, PEX14, PFN1, PGM2L1, PHACTR2, PHGDH, PIK3R4, PITPNA, PKM, PKP4,
PLCH1, PLPP2, PLXNB2, PM20D1, PMEPA1, POLA1, POLR1A, POTEF, PPIL2, PRKAR2A, PROS1, PRPF40A, PRRC2C, PSMA4, PSMA7, PSMC3, PSMD2, PTBP3, PTGES3, PTMS, PTPN11, PTPRA, PTPRJ, PUM3, PVR,
PYGB, RAB10, RAB2A, RAB8B, RANBP17, RARS1, RASAL2, RBM12B, RBM15, RBM25, RBM26, RBMX, RHEB, RIC8B, RNF130, RNF213, RNGTT, ROBO1, RPRD2, RPS2, RPS6, RPS6KB1, RRM1, RRM2, RRP7A,
RSU1, RUVBL2, S100A6, SACS, SAMD1, SASH1, SBNO1, SCAI, SCAP, SCD, SDC1, SEC14L1, SENP6, SEPTIN9, SERTAD2, SESN1, SETD2, SF3A3, SFXN1, SGCD, SH3D19, SLC10A7, SLC12A2, SLC25A39, SLC35B4,
SLC39A11, SLC3A2, SLC44A1, SLC7A11, SLC7A5, SLX4IP, SMAD3, SMC6, SMIM44, SMYD3, SNF8, SNW1, SNX6, SPRED1, SPTAN1, SPTBN1, SREBF1, SSBP2, STARD13, STAT3, STRN3, STT3B, SUPT5H, SYNJ2BP, TACC2,
TACC3, TAF1D, TARS1, TASOR2, TATDN1, TBC1D5, TBL1X, TCTN3, TEAD1, TGM2, TGOLN2, THRAP3, TLN1, TMCC1, TMPO, TMSB10, TMSB4X, TMTC2, TNRC6A, TNS3, TOM1L2, TP53BP1, TPST1, TPX2, TRAM1,
TRAPPC8, TRAPPC9, TRIP12, TSPAN15, TSR1, TTC3, TTL, TTLL10, TUBA1B, TUBB, TUFM, TYW1, UBE2H, UBE2V2, UBTF, UGGT2, UQCRFS1, URI1, USP11, USP3, UTRN, VPS13B, VWA8, WAPL, WWP1,
XPO1, XRCC1, XRCC2, XRCC5, XXYLT1, YBX3, YTHDC2, YWHAG, ZC3H13, ZC3HAV1, ZCCHC7, ZDHHC20, ZFAND3, ZFHX3, ZFP36L1, ZMYND8, ZNF281, ZNF445, ZNF451, ZNF827, ZSWIM6, ZWILCH, ZYG11A, ZZEF1, ZZZ3

Down-regulated or lower (500):
TAF3 AOPEP TNPO1 BRCA1 FGG USP34 LRMDA FBXO28 RHPN2 WASHC4 UNC13B BRMS1L TMC7 PLEKHA5 SRGAP1 TMEM41B UBE2E1 CDC42SE2 PIK3CB ASXL1 HDAC9 CNTN1 ALCAM G3BP1 TRIM37
WWOX FBXW7 USP40 GXYLT1 CST3 RNF19A TRERF1 NTRK3 TNKS2 SOX4 FAM107B FERMT2 DARS1 SRPK2 UBA52 ELOF1 ENAH ZBTB20 LMNB1 RAB6A CDK13 ETFA CSGALNACT1 SEC23A COPA
MORF4L2 SNRNP200 B4GALT4 DOCK9 SYT1 TMEM230 TTC7A RHOBTB3 PER2 CHD9 CNKSR3 RPS11 MAPKAP1 RAPH1 SLC38A2 ZNF638 TCF7L2 ATP2A2 SPIRE1 SAE1 TTC28 REV1 TM9SF4 ARHGAP26 ZNF609
BHLHE40 DLG5 EPS8 ATXN2 HSPA9 XYLB CTDSPL DAPK1 KANSL1 STX8 GNPDA1 CDC27 LIN52 RC3H2 ZNF652 FAF2 FMNL2 TPI1 SIPA1L3 THSD4 PCDH9 RGS17 DENND4A DEAF1 GNAQ
PDE8A TOGARAM1 FSTL4 PTGR1 ADGRE5 FOSL1 NR6A1 CACNA2D1 PRELID2 SHPRH MUC5AC YWHAQ DIS3L2 SLC38A1 HDAC4 DNAJC1 ATIC VPS54 PRKCSH CARNMT1 CHD1 TRPM7 FMN1 MMS19 C5
HNRNPF DSG2 DIAPH2 NBR1 WTAP MAP4K3 RPL3 CHD4 LRP6 NR4A2 LGSN MEF2A CD99L2 FTO RASSF9 LETMD1 LMTK2 MAPK6 NUFIP2 RBPMS PRR11 SLC22A3 DNAJC11 UBE2R2 DDX50
ATXN1 ROCK2 BCL9L SPPL3 KIFC3 ANKAR USP32 MROH1 FCHSD2 ADAM17 THSD7A MPHOSPH9 WWC1 TOP2A SREBF2 NFAT5 VSIG10 COG5 GPATCH8 NCOA1 KIAA0319 ZMYM2 DOCK5 HIPK2 OSBPL3
ARHGEF28 CHPT1 UTP4 NTN4 MVP BRWD3 MFF YLPM1 TTC19 ZRANB3 SPINT2 NSRP1 WDR27 RPL29 DDOST RNF111 SQSTM1 SEPTIN6 AGO3 GPD2 EXT1 HS2ST1 PLA2G4A DCUN1D4 ITGB5
RASA2 NCOA3 LDLRAD4 TBL1XR1 RUFY1 EPN2 OPHN1 NIPSNAP1 PHYKPL PIGL DDX52 FHIT RAI14 NCOA2 CTNNA1 FZR1 SLC25A43 CALU SLC39A9 PTGS2 MDM4 AVPI1 CHORDC1 PDXDC1 PDIA4
HERC4 TM9SF3 CTNND1 MEGF8 ATXN3 TFAP2A RAPGEF2 CRADD TBC1D16 LYRM4 RPL13A PPP6R1 CA12 SERINC5 EPHX1 NEDD4 RBM47 GMDS MED13L P3H2 LSM14A RPL28 RBFOX3 ATP9A ABR
RPS14 OXSR1 TMEM131 SLC16A4 ABCC4 RAB35 ABCC2 CAMK2D CD9 RFX3 TFPI SHANK2 MRRF UBE2E2 CLINT1 TOPBP1 RCOR3 LPGAT1 LUC7L ARHGAP24 TNRC6B PLCB1 KDM4C BIRC6 SFTPA2
APPBP2 SYNE2 NUP133 YWHAZ PLAUR SPIDR GNG12 TMC5 TRAF3 AREG USP36 CPLANE1 TAOK1 NEK9 PICALM FARP1 ATG7 ALDH3B1 ANXA4 CCDC47 EPB41L1 PTPN9 SRRM2 RAD51B AKAP13
UNC5D MAST4 TNFAIP8 CCT5 LARS2 NFX1 ITM2B NUP160 CP SPRED2 TXNL1 TTC17 DOP1B SCMH1 ATAD2B TBC1D8 PPP6R2 EML4 CEACAM6 SLC25A16 EXT2 ARL15 EXOC6 SH3RF1 GPCPD1
PRRC2A SLC25A2 DERL1 PRPF3 CPPED1 PCMTD1 ANTXR1 PAFAH1B1 ST8SIA4 RBM6 PRKCA ZSWIM5 ASCC2 PHLPP2 LUC7L3 POC1B NT5C2 CYP24A1 CCT4 SHLD1 GBE1 PSME3IP1 CLCN3 ELL2 RPL15
MYBL2 KMT2E ABCC3 DENND1A KMT5B BCAS3 CLASP2 RABL6 MED13 ZNF169 ILRUN ABLIM1 MFHAS1 CAPN1 NR1D2 MFSD8 PARM1 ALDH2 EHBP1 ZFAND6 GALNT15 GRAMD1B MCU NFIA ST3GAL3
LRRK2 ELMO1 SIRT1 RPLP1 FBXO42 KDM5A PTPRS EDARADD PARD3 PHC3 ACAP2 DNAAF9 NUBPL RNF43 TAOK3 NRDC PDE4B PCNX2 PDE10A AGPS USP8 DCAF7 R3HCC1L RBCK1 TMEM135
RUSC2 NRG1 NBPF15 KIF1B NBAS IL6ST PAPPA POU2F1 SCN8A FRS2 SLCO3A1 SDCCAG8 DSCAM SEPHS1 CD55 ITPR2 UACA WIPF1 JUP R3HDM2 TSLIG1 ZNRF3 IRS2 ZMYM4 SUCLG2
UBASH3B PPP2CB NFE2L2 FNDC3B DCBLD2 MYO1E AGAP1 BTBD7 ELF3 DPYSL2 PRRC2B EXOC4 CACNA1D YJU2B YWHAE PLD5 ATE1 CTSL CMTM8 CNTNAP3 HEATR5B MACROD2 WRN AGFG1 SYNRG
CLU GRAMD1A NUP214 MAP2K5 CTBP2 GRIPAP1 VPS53 MYO10 DNM2 PLS1 GGT1 ADGRA3 SMG9 ACIN1 PCED1B SETX RPL11 ZNF148 POLK KYNU MTUS1 RC3H1 AFDN RORA MCL1
PTPRM FN1 VRK2 PMM2 PIGU SPECC1 IGF2BP3 RFWD3 TANC2 DHX9 NCKAP5 RPS19 TRA2A BEND7 CAMK1D RPS5 EFNA5 WWTR1 VPS13D SNAP25 ACTR2 FAM222B ZNF331 CPLX2 SVIL
